CRCGN010_HEPG2_24H:O01
Homo sapiens, Harmonizome dataset Carcinogenome Chemical Perturbation Carcinogenicity Signatures

geldanamycin 20.0 um perturbation at 24 h in HEPG2 (Carcinogenome)

Set type: small molecule perturbation
Association: gene-small molecule perturbation associations by differential expression of gene following small molecule perturbation
Measurement: gene expression by L1000 assay

Increased expression (1000):
LCN2, P4HA2, HSPA1A, H2BC21, DUSP14, ABL1, CDK7, FBXO7, UBE2L6, FOXJ3, BIRC2, FRS2, TNIP1, PRKCD, TIMP2, FAM20B, HSPB1, CYTH1, RAB11FIP2, MEST, TP53BP2, NR3C1, MSRA, NSDHL, DNM1L,
CTSL, EED, HERC6, DHRS7, BNIP3L, BLCAP, PTGS2, TMEM109, E2F2, LOC124907782, H2BC12, VAV3, FOXO4, MYO10, CCNA1, YPEL5, SLC35A1, TM9SF2, TM9SF3, ABCC5, FASTKD5, HMGCR, PRKRIP1, UGDH, USP7,
ATG16L1, CCDC92, NDEL1, SACM1L, PDE5A, TEX10, CDPF1, HMHB1, CIRSR, H1-5, NCK2, PAK4, TLR3, CCNK, MFSD6, PRAF2, PPP1R13B, TMEM50A, FBXO34, TXNL4B, AP1G1, MAP7, BAG3, HMGCS1, THNSL1,
TERF2IP, ZNF362, PTPN1, PRCP, SRC, ZDHHC7, PSMB8, BCL2L11, TESK1, PPM1A, GFOD1, PHKG2, GNB5, ZFHX3, CLPX, CAPN9, MBTD1, BCO1, LBR, TMEM127, EPN3, CCL2, ABHD4, TAPT1, SLC35A3,
LOC122526780, SLITRK2, H2BC14, ATP1B1, ATP11B, GNRH1, TMLHE, USP53, IFRD1, ORC4, EFCAB14, ZNF394, ATG14, NUCB2, BCAP31, ATP6V0B, PTPN21, GTPBP8, RALB, SARAF, TRAK2, RB1CC1, COL4A1, FCHO1, MKRN1,
HBP1, HTRA1, NMU, RALGDS, HMG20B, CASS4, PHAF1, ADAMTS8, MYEF2, NCOA3, GNGT1, CHERP, ATP2C1, MAP1LC3B, TAF13, CYP11B1, TENT4A, SLC9A2, ADI1, PAFAH1B1, THSD4, ZFP36, ABI1, PGM5, USP3,
ASB7, CGRRF1, WDR33, ZNF345, LMTK2, FOXD2, HOXA2, DENND2D, CUL2, ABCC4, ZNF16, EPB41L4A, AREL1, IGF2R, IST1, CNOT8, GABRA3, UBE2L3, GMPR, PKD2L2, UBE2G1, PSMD9, GOLT1B, ACP3, RPS6KA1,
BCL7B, NDUFAF5, XPO7, TIMM22, INSL5, H1-3, GARRE1, ERP44, OSER1, ZBTB3, FLT4, CEP97, ULK1, VPS37C, AHDC1, HSD3B2, HDAC2, ZNF589, CWH43, KLRC4, DCAF13, LARGE1, MACO1, GP6, SPACA1,
SCAI, PYGO1, TUFT1, GABARAPL1, SLC67A2, RNASE7, CCDC69, GSTZ1, CTNND1, GRHL2, SYN3, PIK3C2B, RASAL2, RTF2, SPOCK3, ARID4B, ZNF254, CYSLTR2, NOX3, BBX, CDH6, ZXDB, RMND5A, RAB11FIP1, PLA2G15,
LARP6, CYSLTR1, ITGA8, VN1R1, PPP2R5A, DNAJC28, CFAP43, RERE, GABPA, GNAI1, B3GALT5, MAX, PNRC1, PPP2R5E, AOC3, ZNF571, KITLG, IL3, IL2, TRAPPC6A, WIPI2, MBTPS1, NUDT13, MYO5A, FAABTP,
MTRF1L, TPD52L2, ANO2, SH3BP5, HPSE, HSPA1B, SYTL2, SLC35F5, SGCG, LPAR2, NPVF, TXNIP, CDK17, NSD3, PDE6A, DDB1, NTSR2, CACNA2D1, FAM53C, RAB4A, BEST2, KAT6A, MAGIX, KANSL1L, PIK3CB,
COQ8A, RAP1A, H2BC3, BTC, HSD17B11, USP6NL, BMPR2, TMCO1, C6orf89, GPR50, TAS2R7, ZNF585B, GORASP2, AKAP6, ELMO2, IKZF2, SPRYD7, LGMN, KLHL24, RNF125, GPR18, HRK, GPR85, NR1H2, JAM3,
NCK1, SLC44A4, B3GALT2, ATP6AP1, SPICE1, CHD6, LRPAP1, GADD45G, STYK1, KCNA4, LPGAT1, SEMA3C, WT1, FBXO11, SEMA3D, ITGB8, GLRA1, SCARB1, AHSA1, CAMSAP1, KCNK3, RFX4, GABRG3, UBQLN2, MAP3K11,
MLNR, TBR1, ADGRA3, ALOXE3, SETD2, RAB40A, MSH4, MKNK1, VEZT, SUN1, SOD1, LMOD1, P4HA1, ZNF10, EMC10, OCRL, TBC1D22B, PPP4R3A, AP4E1, KLK2, ARRB2, IKBKB, CAPN1, PKIG, HACD3,
AP3M2, EPS15L1, ZNF248, LAPTM4A, PAPOLB, TRIM38, NANS, ZMYM5, OGA, PLA2G2F, APOBR, TLX3, ATXN3L, WDR47, RFX3, DLGAP1, TMEM132A, SKP1, GOLGA6B, OXCT1, IMPG1, SLC11A2, KHDRBS2, BTBD7, KLRB1,
BMP3, SLIT2, SHB, P2RY10, MAPK1, H2AC19, IL21R, MXI1, SGCB, SMG1, TNFSF18, GREB1, OSBPL2, VHL, PRKX, ZNF350, CDC14A, KTN1, ZNF250, TIGD6, MALT1, RLN1, MAP3K2, CCDC25, PRKRA,
PRPF18, ZBTB7C, DAZAP2, LRRC37A3, PRDX5, CTSD, PPP1R15A, STIMATE, RNF114, RAVER2, DDHD2, CARMIL1, PCLO, CAB39L, NUDT9, SPOCK2, SPSB3, CD177, RASSF8, PARP1, FEZF2, RANBP9, PRKN, FBXL7, PCDH7,
PRDM9, CD22, TAF7L, ZMYM2, FAM193A, IL17F, TSPAN3, KRTAP9-9, PHC3, PELP1, ISCA1, CDKL3, FZD1, ZNF391, ZNF749, TRIM49D2, FOXB1, ZNF778, ARHGEF10, USH2A, MDM4, TRIM56, SLC6A9, IMPG2, EMX2,
KNL1, COBLL1, TRIM8, CFAP68, FAM135A, PAQR5, RNF11, CCDC30, DMTN, TRPC7, KLF3, DIAPH3, SMURF2, ZNF675, RNASEL, PDE6H, TAPBP, ANKRD11, MYLIP, HAPSTR1, POU6F2, GLRA3, PURG, H2BC6, ZNF780B,
MSMB, FADS2, UQCRC2, UBE2H, DCAF4, ZNF214, CLDN5, PDE4D, ZNF460, TEAD3, NLK, EFNA2, CRELD1, TBC1D15, SSTR2, ACOXL, SLC28A2, HTR2A, OPN1SW, FABP2, DRD1, FOXL1, LBX1, NSMAF, OR2J3,
ZSCAN12, FAM13B, GABRA5, CCDC186, SAP130, GPATCH8, PDE6C, ETV3, ATP6V1H, SYF2, PEDS1, KCNB2, AKAP5, MAGEH1, SCN9A, TMEM123, MAP3K13, ZNF157, PLEKHA2, NSUN7, COL4A4, ANXA11, ZNF37A, IGFBP5, PYY,
SYPL1, RAB27B, NOSIP, FAM204A, IFNA8, ZNF674, CAMK1D, MON1B, MCHR1, PRAMEF13, LRP1B, SEMA3E, PFKFB3, KLHL36, PHF21A, ZCCHC2, ZIC4, TACR1, INVS, USP24, OR51E2, TAS2R9, DSTYK, FRMPD4, MOB4,
STX17, OR2B2, PDE12, PBOV1, SF3B2, KIAA0408, SLC15A3, ZKSCAN4, BMP10, ACKR2, FOXD3, ICOS, PLPP6, IL4, TAS2R10, RGCC, NFATC3, MMP25, ELF4, ZKSCAN8, PTK2, NDUFA5, NUMA1, ZNF493, CNKSR2,
GPER1, OR2F2, PPARA, SMIM40, LYRM1, ABI3BP, CREG1, COL4A3, HEXIM1, MROH9, GRIN2B, FAM90A1, EPHA7, H1-4, NRBP1, PTMS, SPTLC2, CCR3, PTPRU, PACC1, BTN2A2, ABL2, ATG101, ITGA2B, VPS53,
GUCY1A2, FUT9, RAD21L1, PPIE, PI4K2A, IFT54, OR2W1, ZNF234, CCDC121, GABRA1, PIK3CA, RAG2, MBOAT2, SPOCK1, FETUB, ACACA, APMAP, B3GALT1, PLEKHA1, GRIN2A, BAD, MXD4, PARD3, SMURF1, INTS15,
ZBTB33, ZNF263, RFPL1, TRIM49B, H2BC17, CABP5, KDM6B, ZNF132, ARK2N, PZP, IFNA2, SRD5A3, COQ8B, ARIH1, ATP4B, ELSPBP1, GLUL, PPP1R3A, CELSR2, SAP30L, CEMP1, ANKRD44, GPATCH2L, MS4A12, H2BC15,
CDH9, TIE1, P3H2, MTM1, TWSG1, ST7L, DCAF6, HCRTR1, SESN1, ANP32D, CUL3, NDUFAF7, NDUFA9, EXO5, GRIA1, ASIC2, CASZ1, OR1G1, XCR1, ZNF81, IDS, CDC40, VPS72, LAMB4, PLAAT2,
IFNA6, OR2J2, S100A4, SNX3, YPEL1, CNNM4, SH2D3C, TMEM156, P2RX2, TJP1, ASIC3, GALNT14, RASL12, HSFX2, POPDC2, EPHA3, FBXO22, SEC14L4, CUX2, TNF, SPTLC3, IFT38, ZFYVE9, DOC2A, AMPD2,
DNAJC5, ZNF550, GPR161, TEX12, PADI4, IFNA1, SLC5A4, SMARCD2, FGF12, MC2R, WBP11, DOCK3, GNPTAB, BSN, MNS1, ZFP2, ADCY10, BRF2, RASSF9, TEP1, HTR1D, ENTPD5, VCPKMT, TRPC5, ANKS1B,
SCN11A, WASF3, TNP2, EXPH5, DPYSL3, MARCHF8, CDY1, LPA, ZNF440, YME1L1, EPHA4, ERO1B, PBXIP1, CNPY3, CHIT1, HCN4, DMRT1, HTR2B, GALNT12, CDK13, NIPAL3, SCAF4, RYBP, OSBPL9, GABRA2,
CD46, IFNA5, ERG28, RBM38, ATXN7, CYP21A2, LOXL1, MTMR7, POU1F1, CRISP1, DYRK2, EDDM3B, HOXD13, SCN2B, RGS10, ZNF407, FPGT-TNNI3K, DCSTAMP, PLEKHO1, HECA, ZNF549, TEF, GABARAPL2, FEZ2, MC5R,
GCM2, CD9, MARCHF5, CFHR5, SLC25A36, AFDN, BID, SBDS, LATS1, CMC4, BANP, POLR2J3, FPR3, SUV39H2, XCL1, EDDM3A, SIM1, GIT2, RXFP3, ILRUN, RNF19A, GJA5, PHACTR1, MTMR1, MS4A2,
HOXD10, TACR2, NPBWR2, BCKDHA, GATA6, IFNAR1, CA4, CEBPZ, COL4A6, TFDP3, GLP2R, ZNF80, COPS7B, ITPKA, STX1A, ROS1, BRSK2, POU3F4, EHF, TNFRSF9, SLC10A3, CYP20A1, B4GALT5, KCNK13, EOLA1,
OCM2, OTUD7B, EML1, CYLD, SRSF5, DDIT4, THSD1, PPP1R12B, RPE65, KRT4, ARHGAP6, PRRC1, PLCH1, CNPY3-GNMT, MCF2L2, STMN3, STK10, PHACTR2, MXD1, ZNF471, ATG9A, PACS1, ATP6V0C, GPC1, CRYBA1,
KIF5B, CRTAM, NTN1, UBN1, TMEM212, ERCC3, UBE2B, ADRA1A, GCNT4, PPARGC1B, HUNK, CETN2, TSPAN2, ADAM7, PLA2G4A, PRKCE, C2CD2, NIBAN1, VPS11, MROH7, PARD6B, TLL1, RPP38, CYTH3, GPR75,
BTNL2, JCAD, ARL15, ADRB1, CHRNB4, KMT2D, PPP1R9A, DCUN1D2, KLHL26, MYLK3, SLC12A6, TM6SF1, ASB4, DPF2, MED21, WDR48, MPZL1, NUAK2, MDH2, OR3A2, SPATA31C1, COL4A2, ICAM4, GLYAT, EPB41,
CCDC144A, ULBP1, MAB21L4, BMP15, HMOX1, EIF2AK1, CMKLR2, RNF103, ADRA1B, DYRK1A, BAHD1, H2AJ, CDKL1, RNF10, ZNF768, FSHR, PTTG2, GAL3ST1, KAT6B, SPAG7, MED25, FGFR2, GPR173, PITPNM3, TNFAIP8L2-SCNM1,
GPLD1, ZFX, SNRNP200, PTPRS, KIAA0232, CLDN14, THRB, PHKA1, ATRNL1, CACNB3, LGSN, RNLS, SLC5A7, COX4I1, ARMCX4, ELK4, CHEK2, FAM13C, HRH4, SPO11, CD96, PPM1H, PTGS1, SLC8A1, PDE2A,
ATP2B3, GPR32, CFLAR, PLN, ERV3-1-ZNF117, KDM4A, CACNG3, KRTAP1-3, MICAL3, CDKL5, PLEKHM2, IFIH1, CNTNAP3B, NR2C2, CLDN18, FARP2, KCMF1, ST8SIA2, TAAR5, SCN7A, KCNV2, FBXW11, ELAC1, SACK1E, PRTN3,
ASXL3, FOXE3, KCNH1, YY1AP1, FSTL4, ACTR8, SNRNP35, MMP9, LRRTM4, MAP4, KIF24, DNAI4, ADGRG1, TCEANC2, PIGC, GAD1, EXOC6B, NTAN1, CORT, CBLL1, MAGEB3, MAMLD1, JUP, LRRC49, KRT12

Decreased expression (596):
DSG2, GALE, ZDHHC6, ETFB, SLC2A6, PLEKHJ1, STUB1, MRPL12, CDC20, TIMM9, C2CD5, CNDP2, RUVBL1, MRPS16, ABCB6, TUBB6, UBE3C, PLS1, DUSP6, SCAND1, TRIB1, MELK, ELAC2, ARFIP2, PIK3R4,
HEATR1, ANKRD10, PSRC1, STX4, PPP2R3C, INTS3, PSMG1, SLC5A6, TSPAN4, IER3, ASCC3, PCK2, DPH2, CDK4, MYC, RSU1, CETN3, DDB2, HMGA2, POLR2I, NIPSNAP1, TLCD3A, SKIC2, CHMP4B, NENF,
PYCR1, AMDHD2, ITGAE, CCDC86, CDC25B, SUV39H1, CDK1, CCNA2, NLRP2B, DECR1, KHDC4, HERPUD1, DHX29, LSM6, IFRD2, ASL, TCFL5, ZMIZ1, POLE2, AURKB, AKR7A2, ARID5B, CBR1, UBE2A, CHEK1,
PMM2, NIT1, OXLD1, TOP2A, KIF14, TXLNA, ZNF593, RRP9, ZNF586, GNPDA1, ADO, ENOPH1, GMPPB, PLK1, HADH, RMDN1, PAFAH1B3, IPO4, PIGF, EGR1, CDC45, AGL, NUP62, COG4, VMP1,
TOPBP1, MTERF3, MTG1, NUP85, MUS81, POLD4, ATP5MC1, FAM216A, RMI1, POLR2L, BDH1, NFKBIA, DNA2, GALK1, GDF15, SRMS, GEMIN6, TLR4, THTPA, CDC6, ACOD1, COA4, PLS3, SNF8, WSB2,
URM1, AARS1, ACY1, SPDL1, TARBP1, TCERG1, CDK2, ASF1B, STAMBP, HSD17B8, TIMM10, SLC25A10, STK25, MSH5, CPNE3, TSNAX, NDUFAF3, SQSTM1, BIRC5, NEK4, FPGS, HGH1, WASHC4, FAAP100, UCHL5,
SPG11, CNN2, CSTF3, PREB, POLR1G, DCPH1, BUB1B, S100A13, RFC2, DTYMK, MCTS1, ABCE1, PRMT3, MRTO4, PEX10, EXOSC8, CPSF4, MYBL2, TMCO6, CYREN, MRPS7, GAA, CENPX, LCMT2, PPIP5K2,
COQ4, CDC7, OXA1L, SERPINE1, GTPBP6, SPATA20, MTO1, GLRX, EDEM1, TFDP1, TIPIN, OIP5, ACADM, IBTK, GCDH, ALG6, WDR43, PARP4, MAPK13, NOC3L, CCNB1, FOSL1, MEA1, RNF128, VARS1,
CCDC90B, SPOUT1, ICAM2, MAT2A, PAM16, TFB1M, TRMT13, ATP5F1D, TCTN1, AKAP11, MYLK, FAM114A2, ENOSF1, FANCI, APEH, DHRS4, CTNNB1, AP1AR, MYCBP, MAPK9, GCHFR, MRPL23, SLC50A1, POP5, TIMM8B,
PECR, TP53I3, GADD45GIP1, AZIN2, DDX56, GPS1, TRAPPC4, PEX12, COPS7A, RPIA, CDCA8, CIRBP, KEAP1, ZBTB35, ASPM, DNAJC13, SUCLA2, QTRT1, ZNF83, IDE, GEMIN2, WDR77, FASTKD3, FTSJ1, POLA1,
PYGL, MACF1, ENTR1, EBNA1BP2, PAGR1, MRPL30, PMS1, MSANTD2, LAMTOR2, TGDS, RBBP4, DNPH1, WDR18, SRRD, MYL9, SLC35B1, ALG5, POLR3K, CDCA3, CLPP, PXMP2, TRIP13, NPLOC4, ZDHHC24, TMEM176A,
DFFA, SLC2A9, SMYD5, NUTF2, DAZAP1, FARSA, CEP55, BOP1, YARS1, MAPK12, TEDC2, UMPS, GTPBP3, S100PBP, TBCCD1, WDR46, ZBED5, PGAM4, RAP1GAP, CEBPA, ENDOG, ECT2, MRPL3, U2SURP, TRMT2A,
BORA, ZNF747, SNRNP40, NT5E, DHFR, NAP1L4, TEX30, KNTC1, AGMAT, POT1, LSM2, GTF2H1, DUSP3, TNFRSF12A, UGGT2, UBR7, PUS3, NAP1L3, MINDY1, COMMD8, RPA3, TOM1L1, MCM10, PMVK, ORMDL2,
TCEAL4, PRR3, WEE1, STAT1, BCS1L, BAX, SRP54, PHLDA2, RRP12, SURF2, TARS1, TCTN2, PACSIN3, FOS, SDR39U1, STX10, SOAT2, DHRS2, PGPEP1, TDP1, SLC35G2, FKBP3, SLC25A11, DUS1L, SFXN1,
NCAPG2, PLIN3, ZNF688, DDX46, ZNF706, NT5C, PDF, KRT10, RPL36, SLC25A46, HYI, DAPK3, EIF6, SMC4, TPK1, EXOSC9, FIBP, NLE1, CD58, TBC1D31, MSRB1, PNPO, NOC4L, CYB5R1, GPX4,
LARP4, MRPS33, NPM3, EXOSC4, BLM, KIF4A, EMC9, GSDMD, IFT88, AAAS, SIGMAR1, COL9A3, HOOK2, ST6GALNAC2, TBP, LOC128966622, TATDN2, ERAL1, UAP1L1, TRMT5, ZNF562, ZNF200, APPBP2, PNO1, COA3,
SYMPK, ARPC5, ABHD6, HEBP1, NUDT2, OSGEP, NDUFAF1, PYROXD1, NAT9, PRKDC, TPM1, SNRPN, SLC25A13, CAPRIN2, MAK16, HABP4, CASP8AP2, MXRA8, TOR1A, CD320, PRPSAP1, PIBF1, PLSCR1, FANCE, DCK,
GLOD4, INTS6, SSH3, MRPL17, CHST2, MED16, ZPR1, HELZ, LIMA1, PDCD11, PCYT2, EXOC3, RAB29, GTF2E1, NCBP2, LOC128031832, EIF5AL1, PUM3, EXO1, PPY, USP11, OGFOD1, ZW10, PPP3CB, NHP2,
GMPPA, MED13, PIPOX, MRPS31, APEX2, CBX5, PYCR3, TRAPPC8, AK8, BCKDK, MZB1, F3, METTL1, NLRX1, CENPE, HTRA2, NOC2L, STOML1, ZNF232, CHMP6, TNFRSF21, SHTN1, POLA2, CDC42SE1, AEN,
SLC67A1, REX1BD, VPS33A, GCLM, BCCIP, ZC4H2, HNRNPC, RBM15B, VPS52, NEDD4, NSMCE4A, FBXL12, TASOR, PDZD2, PPP2R3B, DHX16, ELP4, NELFE, RWDD2B, EPRS1, GATM, ABCA7, MPV17, BOLA2B, IMPDH2,
GPN2, NDUFA7, TOR4A, ARHGAP1, GTF2H4, RNF126, HDAC6, SNX11, SEC22B, POLE, MDN1, DPM2, MAGED4B, GTF2H5, FLOT1, MRPL58, TRNAU1AP, SEC23A, MAPK3, TMEM208, MYL5, YRDC, SPAG5, CISD1, ARPC4-TTLL3,
SLC39A1, CHAF1A, DDTL, SYNE3, RHOT2, PTBP1, FRYL, ATF6, DPAGT1, SNUPN, BLTP2, TRIM27, PDSS1, RPS6KB2, TINF2, TAC3, ATP5PD, ATAD2, CCDC51, SLC22A17, SERPINE2, MSTO1, GLB1L, CYB561D2, THYN1,
SLC30A9, SHMT1, PSMB10, MLH1, NCLN, CEP170, CDK5RAP3, DCPS, CARM1, HMMR, PPARG, TRIP6, NEDD8, SLC38A10, TMX1, HIF1A, UFL1, SEC61A1, FANCG, FAM174C, RNASEH2A, CH25H, SLC2A8, MEFV, XPO1,
GART, CD40LG, LOC124908558, SERPINB1, HNRNPM, SRPRB, HRAS, HNMT, C5, NDUFS6, MYG1, CNOT9, ARSA, NACC2, LAD1, ARFRP1, TBC1D10C, SRSF6, POLR2G, PFKP, ARAF
